Gene list: EPHB2
Species: Homo sapiens
Database: Harmonizome dataset LINCS L1000 CMAP CRISPR Knockout Consensus Signatures
Description: EPH receptor B2. This gene encodes a member of the Eph receptor family of receptor tyrosine kinase transmembrane glycoproteins. These receptors are composed of an N-terminal glycosylated ligand-binding domain, a transmembrane region and an intracellular kinase domain. They bind ligands called ephrins and are involved in diverse cellular processes including motility, division, and differentiation. A distinguishing characteristic of Eph-ephrin signaling is that both receptors and ligands are competent to transduce a signaling cascade, resulting in bidirectional signaling. This protein belongs to a subgroup of the Eph receptors called EphB. Proteins of this subgroup are distinguished from other members of the family by sequence homology and preferential binding affinity for membrane-bound ephrin-B ligands. Allelic variants are associated with prostate and brain cancer susceptibility. Alternative splicing results in multiple transcript variants. [provided by RefSeq, May 2015] (NCBI Entrez Gene Database, 2048)
Link: https://ncbi.nlm.nih.gov/gene/2048
Set type: gene perturbation
Association: gene-gene associations by differential expression of gene A following perturbation of gene B
Measurement: gene expression by L1000 assay

Increased expression (250):
CXCR4, S100A10, HPGD, DSP, ANPEP, FBP1, KRT19, PRKCB, EPCAM, FGFR3, CD9, SORL1, MYBL1, CDH1, TFF1, PDGFC, FXYD3, SPINT2, GALNT12, PLCB1, S100A14, LGALS13, PBX1, PMM2, HMGB2,
ADORA2B, IMPA2, TFF3, POLE2, ABCC3, PSIP1, TOM1L1, NRGN, ITGA6, WNT5A, IGFBP5, CDC20, MAMLD1, EFHD1, SLC1A1, RESF1, RAMP1, FLNA, BAMBI, AHR, NELL2, AGR2, FZD5, LYPLA1, PTPRZ1,
IGFBP2, TMT1A, NHERF1, GPSM2, HNMT, LAMP5, CST3, CCNA2, AKR1C3, ATP1A1, GALNT3, DENND1B, DSTN, PNMA2, RIPK4, KIF14, CA12, ARHGAP32, GNAQ, CDC25B, FAM3C, DEPTOR, INAVA, IL17RB, CXADR,
ITM2C, DSCC1, POSTN, NQO1, PLBD1, CPVL, KRT13, PHLDA1, C2CD5, ASPM, ALDH3A2, TOB1, HTRA1, NANOG, CALB1, MAN1C1, COBL, ENC1, LIN28A, GALNT11, ACTG2, RAB25, OLFM1, PRNP, ESR1,
CD58, PLPBP, P2RX5, CDCA4, ANXA10, SHROOM2, NUDT11, DPYSL2, HEY2, EHF, PDP1, RNF128, RNF138, ABHD11, CES1, NAP1L3, CD3D, PITPNC1, ID1, MMP1, PLA2G4A, CENPF, CD96, CXCL14, VAMP8,
CEP55, GAS1, CXCL12, PCSK1N, GALNT7, GAP43, GOLM1, STK39, COLEC12, PTPN4, HSD17B6, NFATC3, KIF11, DPY19L1, FCER1A, APLP2, PALLD, GCNT1, ST6GALNAC2, C11orf71, HS3ST1, CYP26A1, FERMT1, SLC27A3, AKAP1,
CCNE2, CYCS, TNC, FCGBP, SUCLG2, TTC19, TCTA, GGCT, SUMO3, MCL1, GLDC, SMAGP, NAE1, CHEK1, GAD1, HK2, ADCY1, IL1RAP, FGFR2, CYP1B1, SDC4, PAPSS2, ESRP2, EXPH5, SERPINE2,
NPM3, LRP12, LGR4, TBC1D9, TFPI, ANKMY2, TNS3, EGR3, NMU, CA2, BCL11B, HIC2, SH3YL1, NCAPG2, TRIB2, NUSAP1, FAM120A, MLPH, EMX2, RPS4Y1, SATB2, MEN1, GLG1, CPT1A, CAPN1,
TNFSF13B, ACD, ARL6IP1, TOX3, FRAT2, STAT4, SUSD5, ENO2, ADI1, GZMK, TMEM158, ENOSF1, RPS6KA5, EPAS1, GMDS, CCK, PSD3, XPO7, SRSF1, ADD3, ACTA1, SNX5, DIP2C, SLC24A3, SLC26A3,
BID, TUSC3, ARHGAP6, TOX, EFNB3, ST8SIA1, ARNT2, TMEM14A, RAB23, ADARB1, DAXX, SPC25, TPM4, EIF4G1, DPYD, RAB11FIP1, THBS1, PAK4, IL6R, TBC1D31, ATXN1, DHTKD1, PCNA, ENDOD1, LCK

Decreased expression (250):
UCHL1 RGS5 GPX3 TCF4 RGCC EPHB2 IFI27 KRT23 RRAGD AKAP12 AGT HMOX1 DEPP1 TM4SF1 G0S2 RXYLT1 WARS1 CD36 KLK6 ME1 RELN TPD52L2 MAP7 ELOVL5 TGFBI
CFB ALDH1A1 QDPR LCN2 MTF2 TBX3 MLLT11 MPO KRT14 AGTR1 NNMT OXTR KLK7 SLC18A1 ADM KCNK3 CYP4B1 TCF12 EIF5A CDKN1A ZBTB20 CD34 NT5DC2 DDR2 CLGN
ATF3 MCAM HSPA1A CYB5A ASNS EDN1 DHDDS CDH5 AQP1 CDKN2A FASN LAMC2 MAPKAPK2 PALMD CXCL8 SH3TC1 CLEC2B KRT7 PIEZO2 CXCL10 MME FOSB CTSG DNTT PDZK1IP1
COX7A1 FABP5 TBX2 PLA2G2A RGL1 NEFH PTP4A3 PLIN1 SCD5 FABP4 OPHN1 SMARCD3 DDIT3 TFPI2 AEBP1 KIF1A SLC12A2 CHAC1 TCIM GALNT14 SYNPO SLPI TIMP2 TRIM22 LXN
PLVAP PIP SEMA6A SOCS2 TLE2 DCN VLDLR INHBB SERPINF1 CCDC86 CLPX DNAJB2 BHMT2 SPRY1 USP6NL FGFR1 LIPE DACH1 ZC2HC1A UGT2B28 AKAP8L CD163 ZEB1 FSTL3 COMP
PDZD2 JMJD6 GGH FPGS MDK PBX3 ADIPOQ IRF8 STAB1 ANXA3 TGM2 GAB2 MEOX2 AZGP1 KRT17 GPER1 ROBO1 COL16A1 GDPD5 BHLHE41 CRYAB AKR1B10 IL13RA2 PLAGL1 CIDEC
RRAGC ARG1 ABCA8 ELN CDC34 DHCR7 CELP CCND3 RUFY3 SWAP70 FXYD5 TMCC1 GBE1 GJA1 SPON1 FAM30A USP3 E2F2 ALAS1 SPRY4 SFTPC ELANE CD93 TRAK2 VWA1
BEX3 SRGN VTCN1 NRIP3 CYBB ADGRL2 RUNX1 STC2 ERG TCTN2 NRCAM PTPRD HSPA2 PDGFD RNASE1 SPSB1 PRG2 DNAJC7 LIMCH1 GADD45A CLU TRIB3 ARFIP2 SOD3 MX1
FMO2 COMMD3 TUBA4A CDKN1C NMB POLR2D SECISBP2L GYG1 MNAT1 TTC1 PLXND1 TSC22D2 GPX2 TIMM9 WFDC2 RASGRP3 KCNK12 GOLT1B IFIT3 PCDH9 ELK3 PDGFA DEFB4A KLK5 TNFSF10
RGS3 APOLD1 RARRES2 MRPL22 ADGRL4 FIS1 NOSIP TNIP1 AKR1C2 FAIM RAPGEF5 FLT1 GOLPH3L HEBP2 CTDSP2 TTC39A CST6 AK1 PFDN6 ANAPC13 GBP1 FZD6 DNAJA1 GNG5 KHDRBS3
